Organism: Homo sapiens
Source: Enrichr library LINCS L1000 Chem Pert
Set type: genes differentially expressed after treatment with a drug or compound
Resource: https://clue.io/

Up-regulated or higher (33):
- ARL4C (ARF like GTPase 4C)
- CA12 (carbonic anhydrase 12)
- CDC25B (cell division cycle 25B)
- CDKN1A (cyclin dependent kinase inhibitor 1A)
- CDKN1B (cyclin dependent kinase inhibitor 1B)
- CPE (carboxypeptidase E)
- CYTIP (cytohesin 1 interacting protein)
- DDIT4 (DNA damage inducible transcript 4)
- DEPP1 (DEPP autophagy regulator 1)
- FTH1 (ferritin heavy chain 1)
- GDF15 (growth differentiation factor 15)
- GNA15 (G protein subunit alpha 15)
- GPER1 (G protein-coupled estrogen receptor 1)
- H1-0 (H1.0 linker histone)
- H2AC6 (H2A clustered histone 6)
- IGF1R (insulin like growth factor 1 receptor)
- LAPTM4B (lysosomal protein transmembrane 4 beta)
- MTSS1 (MTSS I-BAR domain containing 1)
- NFIL3 (nuclear factor, interleukin 3 regulated)
- NFKBIA (NFKB inhibitor alpha)
- NNMT (nicotinamide N-methyltransferase)
- PDGFRL (platelet derived growth factor receptor like)
- PEG10 (paternally expressed 10)
- RAB13 (RAB13, member RAS oncogene family)
- RNASE1 (ribonuclease A family member 1, pancreatic)
- SLC7A5 (solute carrier family 7 member 5)
- SPON2 (spondin 2)
- SPP1 (secreted phosphoprotein 1)
- THBS2 (thrombospondin 2)
- TIPARP (TCDD inducible poly(ADP-ribose) polymerase)
- TSC22D3 (TSC22 domain family member 3)
- TTC39A (tetratricopeptide repeat domain 39A)
- ZFP36L2 (ZFP36 like 2 zinc finger CCCH-type)

Down-regulated or lower (56):
- ADH1B (alcohol dehydrogenase 1B (class I), beta polypeptide)
- ADI1 (acireductone dioxygenase 1)
- ADRB2 (adrenoceptor beta 2)
- APOD (apolipoprotein D)
- CCL5 (C-C motif chemokine ligand 5)
- CCN1 (cellular communication network factor 1)
- CCN2 (cellular communication network factor 2)
- CDCA4 (cell division cycle associated 4)
- CFH (complement factor H)
- CPVL (carboxypeptidase vitellogenic like)
- CRISP3 (cysteine rich secretory protein 3)
- CTSG (cathepsin G)
- CXADR (CXADR cell adhesion molecule)
- CYTL1 (cytokine like 1)
- DDX3Y (DEAD-box helicase 3 Y-linked)
- DHRS9 (dehydrogenase/reductase 9)
- EDNRB (endothelin receptor type B)
- ENC1 (ectodermal-neural cortex 1)
- FABP5 (fatty acid binding protein 5)
- FABP7 (fatty acid binding protein 7)
- FAS (Fas cell surface death receptor)
- FOSL1 (FOS like 1, AP-1 transcription factor subunit)
- FRZB (frizzled related protein)
- GBP1 (guanylate binding protein 1)
- HMGCS1 (3-hydroxy-3-methylglutaryl-CoA synthase 1)
- IRAG2 (inositol 1,4,5-triphosphate receptor associated 2)
- KCNK1 (potassium two pore domain channel subfamily K member 1)
- LDHB (lactate dehydrogenase B)
- LEF1 (lymphoid enhancer binding factor 1)
- LTF (lactotransferrin)
- MAP7 (microtubule associated protein 7)
- ME1 (malic enzyme 1)
- MIR22HG (MIR22 host gene)
- MS4A1 (membrane spanning 4-domains A1)
- MYC (MYC proto-oncogene, bHLH transcription factor)
- NR2F1 (nuclear receptor subfamily 2 group F member 1)
- OTULINL (OTU deubiquitinase with linear linkage specificity like)
- PHACTR2 (phosphatase and actin regulator 2)
- PLA2G2A (phospholipase A2 group IIA)
- PMAIP1 (phorbol-12-myristate-13-acetate-induced protein 1)
- PTGDS (prostaglandin D2 synthase)
- RPS4Y1 (ribosomal protein S4 Y-linked 1)
- S100A12 (S100 calcium binding protein A12)
- SCGB1A1 (secretoglobin family 1A member 1)
- SLC26A2 (solute carrier family 26 member 2)
- SLPI (secretory leukocyte peptidase inhibitor)
- TACSTD2 (tumor associated calcium signal transducer 2)
- TAGLN (transgelin)
- TBX2 (T-box transcription factor 2)
- TCN1 (transcobalamin 1)
- TENT5A (terminal nucleotidyltransferase 5A)
- TMEM158 (transmembrane protein 158)
- TPSAB1 (tryptase alpha/beta 1)
- TPSB2 (tryptase beta 2)
- TRIB2 (tribbles pseudokinase 2)
- TSPAN13 (tetraspanin 13)

Gene set: LJP006 MDAMB231 3H-HG-5-88-01-10
